Gene set: Shox2 Palatine Process Maxilla GSE129821 1
Species: Mus musculus
Database: Enrichr library RNAseq Automatic GEO Signatures Mouse
Study: GSE129821
Set type: genes differentially expressed between conditions of a GEO RNA-seq study

Up-regulated or higher (250):
Adh5, Alyref, Anp32a, Anp32e, Apex1, Atp5me, Atp5mj, Atp5pd, Banf1, Barx1, Bcas2, Bccip, Bin1, Bmper, Btf3, Bub1b, Bud31, Cacybp, Calca, Cbln1, Cbx1, Cbx3, Ccne1, Cct8, Cdv3,
Cfdp1, Ciapin1, Cks2, Cnbp, Cox6c, Cox7a2, Cox7b, Crabp1, Ctps1, Cxcl12, Cyp1b1, D830030K20Rik, Ddx1, Dek, Denr, Dkc1, Dkk4, Dlx1, Dlx2, Dnajc9, Ebna1bp2, Eif3m, Eif4a1, Eloc, Eml4,
Eny2, Evl, Exosc2, Fads1, Fads2, Fbl, Fbxo5, Fgf4, Fkbp3, Frzb, Ftsj3, Fus, Gar1, Gcsh, Gm10053, Gm14448, Gm15772, Gm266, Gm26992, Gm28437, Gm28661, Gm3468, Gm3752, Gm4149, Gm4322,
Gm5641, Gm5874, Gm6685, Gm7353, Gm8186, Gm8494, Gm8615, Gnl3, Gtf2h5, H2af-ps2, H2az1, Haus7, Hdac2, Hmga2, Hmgb2, Hmgn5, Hnrnpa0, Hnrnpa1, Hnrnpab, Hnrnpd, Hspd1, Htatsf1, Itpa, Kansl2, Kpna2rt,
Krt73, Lap3, Lhx6, Lsm5, Lsm8, Lyar, Mageh1, Magoh, Mdk, Med28, Micos10, Mix23, Mmp9, Pfn2, Mpnd, Mrfap1, Mrpl20, Mrpl48-ps, Mrpl50, Mrpl51, Mrpl9, Msx1, Mthfd2, Myo1b, Nap1l4,
Nasp, Ncbp2, Ndufa1, Ndufa12-ps, Ndufa2, Ndufa5, Ndufs6, Nell2, Nifk, Nme1, Nme2, Nob1, Nol7, Nop16, Nop58, Npm1, Nsfl1c, Nucks1, Nucleolin, Nudcd2, Ogfr, Pam16, Park7, Pdap1, Pdcd5,
Pfdn2, Pfdn6, Phf5a, Rpa2, Polr2e, Polr2g, Polr2h, Polr2k, Pomp, Pou3f3, Ppia, Ppp1r14b, Psma4, Psmb7, Psmd6, Pwp1, Ranbp1, Rbis, Rbm18, Rbm3, Rbm8a, Rfc4, Romo1, RP23-146N20.3, RP24-364D22.5,
Rpl21, Rpl22l1, Rpl31-ps11, Rpl36al, Rpl36a, Rpp25l, Rps15a, Rps17, Rps18-ps3, Rps19, Rps21, Rps28, Rps29, Rps6, Rps6kb1, Rrp15, Rrs1, Rsl1d1, Rtraf, Rwdd1, Sap18b, Selenoh, Selenok, Selenow, Septin6, Set,
Shox2, Six2, Ska2, Slbp, Slc25a4, Slirp, Smarca1, Snrpa1, Snrpd1, Snrpd2, Snrpd3, Snrpe, Snrpf, Snrpg, Acat2, Spc25, Spock1, Ssb, Stmn1, Sub1, Sumo1, Svbp, Syn1, Syt6, Taf15,
Tbca, Tceal9, Tfap2b, Thyn1, Timm13, Tipin, Tmem167, Tmem41b-ps, Tmsb10, Trib2, Tspan6, Tsr1, U2af1, Ubb-ps, Uqcrb, Utp11, Vash2, Vcp-rs, Zbtb12, Zfas1, Zfp385c, Zmat2, Znhit6, Zwint

Down-regulated or lower (250):
Gm973 Pabpn1l Cfap46 Col14a1 Jup Stk33 Aqp3 Txndc16 Wdr95 Plch1 Cracdl Ahnak2 Fndc1 Tor4a Ttc39d Cntnap4 Dnai4 Kndc1 Rbm47 Siglec1 Espn Sytl1 Mycbpap Plbd1 Mid2
Sack1g Pitpnm1 Col8a1 Dnah10 Cfap157 Casz1 Cd55 Nsun7 Clu Slc1a4 Abca2 Cdkl2 Ces1b Gvin3 Dnah7a Sptlc3 Tifab Abi3bp Hr Vav3 Dnah6 Six3 Erich3 Oscp1 Cfap251
Tcaf2 Ccdc78 Saxo2 Aifm3 Wdr19 Rfx2 Foxa1 AIM1 Ngef Lgals3bp Cfap119 Ccdc40 Armc2 Nherf1 Stpg1 Vwa3a Ttc12 Ece1 Agpat3 Plet1 4930444P10Rik Cyb561 Lrrc56 Als2cl Myh14
Upk1b Dnah7b Lclat1 Psg20 Parm1 Dusp18 Nphp4 Unc79 Pam16l Dsg3 Mab21l4 Itpr3 Alox12 Chrm1 Tmem67 Cds1 Atp1b1 Lrrc71 Iqgap1 Ccdc157 Krt19 Dsc2 Abca3 Itgal Dnaaf3
Ift70b Ccdc158 Stk36 Gm5537 Il22ra1 Spef2 Trim7 Prrg4 Tmbim1 Appl2 Ulk4 Dkk2 Mfsd6 Spef1l Ly6d Abcc4 Sorl1 Tmc4 Ccna1 Ms4a6b Dcdc2a Eps8l2 Trp53inp2 1700010I14Rik Sack1h
Ankrd45 Mak Wfdc2 Myo5b Nipal3 Kcnh3 Dusp14 Tm4sf1 Cyp2f2 Pdlim5 Mast3 C3ar1 Hspa1b Lmln Tspan33 Pkp1 Wdr38 Arhgef38 1700003E16Rik Cx3cr1 Ddr1 Abhd2 Notch1 Mok C2cd2l
Dnai2 Retreg1 Ndrg2 Dnaaf8 Crybg2 Strbp Muc16 Capn1 Llgl2 Rsph10b 1700018F24Rik Coro2a Lypd3 Dyrk3 Rsph9 Ly6e Ccdc89 Ccdc60 Map9 Abcc1 Tmc5 Eml2 Wdr93 Glis3 Poc5
Arap2 Hspa4l Agbl2 Baiap2 Cx3cl1 Dzip1l Fam161a Dnah2 Nbeal2 Krt6a Ccdc187 Emb Slc2a1 Atp1a1 Ropn1l Ccdc30 Cobl Lpcat4 Ccdc24 Muc4 Tjp3 D130043K22Rik Evpl Ift54 Scnn1a
Ezr Spag8 Ca12 Entpd5 Gcnt2 Tlr4 Cd82 Epn3 Tbata Mink1 Spef1 Dock8 Saxo6 Itga2b Nek2 Nin Aff1 Ankmy1 Gm12918 Krt8 Rgs22 Rnf128 Katnip Txnip Mpeg1
Tacstd2 Cfap96 Rnf213 Syt10 Ccdc162 Dzank1 Ltbp4 Gsta4 Adgre5 Scn5a Fcgr3 Cldn3 Tmem231 Wdr72 Caps2 Hsp90aa1 Ncan Hepacam Dnaaf5 mt-Nd3 Bcl6 Adam28 Bcas1 Cfap43 Lrrk1
